# CPC005 A375 24H-trimeprazine tartrate-10.0

Organism: Homo sapiens
Source: Enrichr library LINCS L1000 Chem Pert
Set type: genes differentially expressed after treatment with a drug or compound
Resource: https://clue.io/

Up-regulated or higher (62):
CDK2AP1, NALF2, STK10, AP1S2, GPR12, DNAJC9, CBFA2T2, ZNHIT3, EP400, DLGAP1, ARSD, NOTCH1, RETREG2, CLCN7, CDC20, SMC1A, CLTA, CA12, DSG2, TRIM2, CLPX, DENR, CDC42SE1, EPPK1, ACBD3,
ARID4B, AGRN, GMNN, COCH, IGF1R, HUS1, NR3C1, TENT4A, CDS2, PIP4K2B, AMZ2, AKIRIN2-AS1, CRISP1, CIZ1, ITCH, MAGEB2, FAM149B1, KLHL26, BTF3P11, FUBP1, CACYBP, NOLC1, NAXD, EPRS1, BATF,
ANK2, DLGAP4, CDK2, FOXG1, AKR1A1, ARHGAP28, GHR, GGA2, ZNHIT6, CDC40, AP1S1, ZNF79

Down-regulated or lower (27):
ACKR1 AKR1B1 ANO10 ASPN ATP2A3 BLMH CACNA1I CCL5 CEP135 DSC3 EHMT1 FAM215A GATA3 GNB1L GTPBP4 HFE KLHL22 KNG1 MBNL1 PKLR PLXNA1 PPP1R14B PPP2R5D PRX RREB1
SOX11 TACC2
